CPC006 SNUC4 6H-BRD-K92317137-10.0
Homo sapiens, Enrichr library LINCS L1000 Chem Pert

Set type: genes differentially expressed after treatment with a drug or compound
Resource: https://clue.io/

Up-regulated or higher (132):
- ACAA2 (acetyl-CoA acyltransferase 2)
- ADH5 (alcohol dehydrogenase 5 (class III), chi polypeptide)
- AKAP13 (A-kinase anchoring protein 13)
- AKAP8L (A-kinase anchoring protein 8 like)
- ANAPC13 (anaphase promoting complex subunit 13)
- ANKRD12 (ankyrin repeat domain 12)
- AP1M2 (adaptor related protein complex 1 subunit mu 2)
- AP2S1 (adaptor related protein complex 2 subunit sigma 1)
- AQP1 (aquaporin 1 (Colton blood group))
- ARHGAP28 (Rho GTPase activating protein 28)
- ARID1A (AT-rich interaction domain 1A)
- ASIC2 (acid sensing ion channel subunit 2)
- ATG9A (autophagy related 9A)
- ATP11A (ATPase phospholipid transporting 11A)
- ATP5F1D (ATP synthase F1 subunit delta)
- AURKA (aurora kinase A)
- B3GALT1 (beta-1,3-galactosyltransferase 1)
- BMP3 (bone morphogenetic protein 3)
- BTD (biotinidase)
- C11orf71 (chromosome 11 open reading frame 71)
- C5 (complement C5)
- CALM3 (calmodulin 3)
- CAPZA2 (capping actin protein of muscle Z-line subunit alpha 2)
- CARMIL1 (capping protein regulator and myosin 1 linker 1)
- CASP10 (caspase 10)
- CASP6 (caspase 6)
- CCDC59 (coiled-coil domain containing 59)
- CCHCR1 (coiled-coil alpha-helical rod protein 1)
- CCL25 (C-C motif chemokine ligand 25)
- CCND1 (cyclin D1)
- CCR9 (C-C motif chemokine receptor 9)
- CCT8 (chaperonin containing TCP1 subunit 8)
- CD40 (CD40 molecule)
- CD81 (CD81 molecule)
- CDC45 (cell division cycle 45)
- CDHR1 (cadherin related family member 1)
- CENPS (centromere protein S)
- CEP85 (centrosomal protein 85)
- CHD8 (chromodomain helicase DNA binding protein 8)
- CMAS (cytidine monophosphate N-acetylneuraminic acid synthetase)
- COCH (cochlin)
- COMMD4 (COMM domain containing 4)
- CORO1A (coronin 1A)
- CREB1 (cAMP responsive element binding protein 1)
- CREB3L1 (cAMP responsive element binding protein 3 like 1)
- CRISP1 (cysteine rich secretory protein 1)
- CRTAP (cartilage associated protein)
- DCAF10 (DDB1 and CUL4 associated factor 10)
- DCAF11 (DDB1 and CUL4 associated factor 11)
- DDX31 (DEAD-box helicase 31)
- DICER1 (dicer 1, ribonuclease III)
- DKFZP434A062 (uncharacterized LOC26102)
- DLEC1 (DLEC1 cilia and flagella associated protein)
- DNAI2 (dynein axonemal intermediate chain 2)
- DSN1 (DSN1 component of MIS12 kinetochore complex)
- DUT (deoxyuridine triphosphatase)
- EDEM3 (ER degradation enhancing alpha-mannosidase like protein 3)
- EP300 (EP300 lysine acetyltransferase)
- EPOR (erythropoietin receptor)
- ERLIN1 (ER lipid raft associated 1)
- ETV2 (ETS variant transcription factor 2)
- FAM107A (family with sequence similarity 107 member A)
- FAM53B (family with sequence similarity 53 member B)
- FBXL12 (F-box and leucine rich repeat protein 12)
- FN1 (fibronectin 1)
- FSCN1 (fascin actin-bundling protein 1)
- GFAP (glial fibrillary acidic protein)
- GLP2R (glucagon like peptide 2 receptor)
- GNAT1 (G protein subunit alpha transducin 1)
- GOLGB1 (golgin B1)
- H2BC8 (H2B clustered histone 8)
- HEBP1 (heme binding protein 1)
- HEMK1 (HemK methyltransferase 1, mitochondrial release factors N(5)-glutamine)
- HLF (HLF transcription factor, PAR bZIP family member)
- HLTF (helicase like transcription factor)
- HNF4G (hepatocyte nuclear factor 4 gamma)
- HOXB8 (homeobox B8)
- HSP90B1 (heat shock protein 90 beta family member 1)
- HSPH1 (heat shock protein family H (Hsp110) member 1)
- HTR5A (5-hydroxytryptamine receptor 5A)
- IFNA14 (interferon alpha 14)
- IL13RA1 (interleukin 13 receptor subunit alpha 1)
- IL22RA1 (interleukin 22 receptor subunit alpha 1)
- INHBE (inhibin subunit beta E)
- INTS3 (integrator complex subunit 3)
- ITGB3BP (integrin subunit beta 3 binding protein)
- JAK3 (Janus kinase 3)
- KBTBD2 (kelch repeat and BTB domain containing 2)
- KDM3A (lysine demethylase 3A)
- KDM4A (lysine demethylase 4A)
- KIRREL1 (kirre like nephrin family adhesion molecule 1)
- KLHL20 (kelch like family member 20)
- L1CAM (L1 cell adhesion molecule)
- MFSD1 (major facilitator superfamily domain containing 1)
- MNAT1 (MNAT1 component of CDK activating kinase)
- MOG (myelin oligodendrocyte glycoprotein)
- MPP3 (MAGUK p55 scaffold protein 3)
- NEU2 (neuraminidase 2)
- NOTCH1 (notch receptor 1)
- NOX4 (NADPH oxidase 4)
- NPAS1 (neuronal PAS domain protein 1)
- NPR2 (natriuretic peptide receptor 2)
- NR3C1 (nuclear receptor subfamily 3 group C member 1)
- NREP (neuronal regeneration related protein)
- NRF1 (nuclear respiratory factor 1)
- NRTN (neurturin)
- OR2J3 (olfactory receptor family 2 subfamily J member 3)
- P2RY13 (purinergic receptor P2Y13)
- PHGDH (phosphoglycerate dehydrogenase)
- PKP3 (plakophilin 3)
- PLPBP (pyridoxal phosphate binding protein)
- PNMA2 (PNMA family member 2)
- PRCP (prolylcarboxypeptidase)
- PRDM5 (PR/SET domain 5)
- PSMD9 (proteasome 26S subunit, non-ATPase 9)
- PTK2B (protein tyrosine kinase 2 beta)
- QKI (QKI, KH domain containing RNA binding)
- RAB14 (RAB14, member RAS oncogene family)
- RAB27A (RAB27A, member RAS oncogene family)
- RBMX (RNA binding motif protein X-linked)
- REG1CP (regenerating family member 1 gamma, pseudogene)
- RPA2 (replication protein A2)
- SH3BP5 (SH3 domain binding protein 5)
- SPACA9 (sperm acrosome associated 9)
- SPSB3 (splA/ryanodine receptor domain and SOCS box containing 3)
- TBC1D9 (TBC1 domain family member 9)
- TLCD3A (TLC domain containing 3A)
- TMEM97 (transmembrane protein 97)
- UBE2C (ubiquitin conjugating enzyme E2 C)
- URI1 (URI1 prefoldin like chaperone)
- ZBTB3 (zinc finger and BTB domain containing 3)
- ZNF586 (zinc finger protein 586)

Down-regulated or lower (66):
ACTL7A, AFM, AP3S2, APOBEC1, AQP1, ARF1, ARL6IP4, ARMC6, ATP9A, ATXN7L1, B4GALT7, BCAT1, BEND5, BLVRA, BPIFA1, CADM3, CASP3, CCL18, CELSR3, CNOT4, COPB2, CUL5, DAXX, DCUN1D4, DEGS1,
DHRS2, DKC1, DNAJC4, DPP6, DSP, EFCAB14, EGFR, ELK4, EPRS1, ERAP2, FBN1, FBN2, FLOT1, GABPB1, GALR3, GNL3L, GOLGA7, GP9, GPAA1, HAT1, HEXB, JADE2, JMJD6, KDELR2, LDAH,
NRG1, NRIP1, NUP188, OXCT1, POP4, PSME2, PUM2, RXYLT1, SCP2, SHB, SMNDC1, ST7, STAT5B, TDRD3, TLR4, TNIP1
